Set: TIAM1 KD human GSE45130 sample 2236
Species: Homo sapiens
Database: Enrichr library Gene Perturbations from GEO
Study: GSE45130
Set type: genes differentially expressed after knockdown, knockout, mutation or overexpression of the named gene
Resource: http://www.ncbi.nlm.nih.gov/geo/

Up-regulated or higher (352):
PRR5L, SLC71A3P, FTH1, SLC7A9, KCNMB4, RIMS4, RAB29, MCAM, SLC25A34, CACNA2D4, STX1A, OBSL1, RRAGD, KLHL24, TRIM66, ZFPM1, FBN3, RPRML, LOC286254, USP11, STK32A, SLC27A2, TAP1, ANKRA2, SOX13,
TUBB2B, TMEM86B, AKR1B10, NLGN2, ABCG4, LOC100129550, PYY2, LMCD1, DKKL1, CYBRD1, ULBP2, DDB2, ADGRG1, ADAMTS5, OAF, TMEM39B, GRIN3B, PPIC, HEG1, PCSK4, ZNF83, TBC1D2B, NUDT13, STON1-GTF2A1L, GPR68,
E2F2, MMP11, ELAVL3, BASP1, CCDC9B, NAPB, FTCD, ANKRD52, ANKK1, PDE6A, ZMAT3, KLF2, FLII, LINC01165, RINL, ACAD11, ALOX12B, HSPB8, BCYRN1, DCAKD, CTIF, MAST1, ZNF397, APOBEC2, TMPRSS11B,
NPW, ELAPOR1, HSDL1, FOXC2, SLC4A8, LGALS3BP, KBTBD11, NMNAT2, MIR181A2HG, HAND1, MYOM1, VGF, EPB41L4A-AS1, EMX1, LOC148709, NAV1, FHOD1, PIDD1, MIR29B1, MSX1, SSPOP, MTMR11, PGM2L1, ZFYVE19, VCAN,
THBS4, CHRD, SIDT2, OSBPL10, CEP164, CLSTN2, C21orf58, GOLT1A, VPREB3, AMT, EFNB3, FIGNL2, TMEM11, MOV10, SLC13A5, RBP1, SHROOM2, RPH3AL, PROCR, MTHFSD, FLVCR1, NTPCR, MIAT, KLHL3, LTBR,
SNORD22, NID1, KCND1, EML2, CDCA3, BMS1P1, RGMA, CD164L2, SVOPL, LINC01451, FOXP1-IT1, LRCH4, MIR196A1, PIR, ZNF79, NOTCH1, SMCO4, SYT13, LOC283070, ATP23, CCNO, C1QTNF12, CDC42EP5, MBD6, SEMA3G,
FCGBP, MT1F, GABBR2, MSLN, MAP3K12, INKA1, SPACA7, GPC2, ZNF280A, COMP, LINC02897, SLC45A1, CDA, SEMA6A, FAM131A, CHST8, JAK1, CORO6, RHOBTB3, SLC38A8, RALGPS1, TAP2, RNF150, TNNC2, NES,
LGALS1, HIRA, GLS, ST3GAL5, LCAT, CHRNB1, TM6SF1, CDKN1A, CEMIP2, LOC100507521, GDPD5, VWF, ABLIM2, CASTOR1, WDR86, NPAS1, IL11, ITCH-IT1, ACACB, LPCAT1, CUL9, PLK2, TP53INP1, DYM, ACTMAP,
LOC338963, SLC25A35, PSD2, DRD4, CHST6, TIMP3, MANBA, MYRF, PCP4, DUSP19, CLYBL, GAL3ST4, ZBTB42, HENMT1, SYNGR4, SHD, PHLDA3, KLHL27, CCDC183, GMPR, ABTB1, NPHS1, MIR379, KCNT1, B3GNT4,
SLC31A1, ARC, NKX3-2, ZNF195, LOC727924, ABHD1, RAD23A, CLDN15, WDR62, PRR3, TSPEAR, USP6, ARHGAP33, TMEM63B, DMXL1, YY1P2, SYNGR3, RAC2, BAIAP2L1, LITAF, PTGES, PYGL, RILPL1, FOXA1, GFI1,
OVOL2, ALKAL1, C1orf115, SLX4, TMEM127, MAMSTR, PAQR7, NOTCH3, FBLL1, TMEM74B, CRISPLD2, NRM, GFPT2, KLHDC8B, TANC1, LRRC37A3, ZNF680, SEC61A2, SALL2, PRODH, SACK1H, SH3PXD2A, RHBDF1, SYTL4, TMEM59L,
VHRT, PRPH, MT1X, DUSP7, RIMS3, PLEKHA6, CELF3, ZNF805, POU4F2, NRSN1, FOXN4, BATF3, RHOC, PALLD, ANO8, ELF4, RGS8, TMUB1, SCNN1A, C1QL4, SNX13, SV2A, SLC15A3, MDGA1, BDP1,
TMEM161A, TRIP6, PKNOX2, ZNF25, RNA5S9, GNG3, BAG3, RRAS, GRIN2C, SGIP1, OLFML2A, NFAM1, SLC27A1, MFGE8, GDF15, ZNF775, LAMC1, STK38, SNORD111B, PAK6, EXD3, MRPL15, COL7A1, DDIT3, ROBO3,
CFI, MT1A, NUP210, ESAM, ZNF329, LMBR1L, ASB8, PRSS12, CABP7, PTPRN, PPP1R16B, ERICH6B, CEL, BMP10, STOX2, CLIP3, DOCK6, CGN, GRAMD4, AMH, SLC12A5, LOC100128288, SESN1, BAIAP2L2, WFDC2,
NPEPL1, PIEZO1

Down-regulated or lower (248):
ABCA1, ADRA1B, AFF2, ALKBH6, AMY1C, AP2M1, APCDD1L, API5, ARL5A, ATG5, ATP2B4, ATP5MJ, B9D1, BCAT1, BCKDHA, C1orf53, C8A, C8orf33, CADM3, CCDC3, CCDC60, CCT4, CD2BP2, CD320, CDKL4,
CENPQ, CFP, CKAP2, CNOT6, COX7B, DAXX, DBX1, DDA1, DDTL, DDX17, DMAC1, DOCK8, DPM2, EEF2K, EI24, EID3, EIF2B3, EIF5A, ERH, EXOSC8, FADS1, FADS2, FAM217B, FAM89B, FBXO42,
FICD, FKBP1A, FLJ43681, FUBP1, GADD45G, GEMIN5, GET3, GNG11, GNGT1, GNGT2, GPAA1, GSTP1, H2AC20, H2BC14, H2BC4, H3-4, H3C12, H4C12, HACD2, HAUS1, HDAC3, HDGF, HLA-DQB1, HSD3B7, HSPA1B,
HSPA5, ICOSLG, ID1, ID2, IFT57, IL31, IL36A, IMPA1, INSM2, IPO5, JMJD4, KAT6B, KCNAB3, KCNJ2, KHDRBS2, KLHDC8A, LANCL2, LAP3, LCE3C, LDLRAD3, LIMCH1, LINC00298, LMO2, LOC102724804, LRCH1,
LRRN1, LSM7, LYRM1, LYSMD2, LZIC, MAF1, MAK, MAOA, MAP1LC3B, MATN2, MBIP, MBOAT7, MICOS13, MIR1197, MIR135B, MLPH, MRGPRF, MRPL12, MRPL20, MRPS16, MSRA, MSRB2, MTARC1, MTFP1, MTHFD2,
MXRA5, MYCBP, MYCNOS, NAPA, NARS1, NEUROG1, NREP, NRL, NUCKS1, NUP88, NUTF2, OAZ2, ODC1, OR52E6, OR8G5, PBX1, PET100, PKIB, PKM, PLK1, PLPPR4, PNPO, PPP1R35, PPP3R1, PRB4,
PRDX4, PRKAR1B, PRKAR2A, PRKRA, PRMT3, PRMT7, PRTFDC1, PSMC1, PSMD11, PSMD3, PSMD8, PTBP2, PTDSS2, PTMS, PTOV1, PTPN1, PTPRD, PYDC2, RAB17, RAD21, RAD23B, RAD9B, RALA, RBIS, RBP3,
RC3H2, RGS2, RHOT2, RICTOR, RNA18S5, RNU11, RNU4-1, RPL13AP6, RPL34, RPRM, RPS5, RRN3, RRP9, RXRG, SEH1L, SEPHS1, SFRP5, SIRT6, SLC25A26, SLC25A46, SLC35G1, SLC39A10, SLC39A5, SLC6A17, SLC9C1,
SLCO4C1, SMC6, SMIM7, SMNDC1, SNAR-A1, SND1, SNHG14, SNORA50C, SNORD12, SNORD14C, SPIN3, SRFBP1, SRP9, SRSF6, STARD10, STRADB, SUB1, SUPV3L1, TAF9B, TDG, TELO2, TGS1, THBS1, TMEM101, TMEM123,
TMEM267, TMPRSS11D, TNNI1, TPI1, TRMT1, TTC1, TXK, UBE2J1, UCHL1, UGGT1, UQCC3, VDAC1, VSTM5, WASHC2A, WDR36, WNT3, WSB2, ZBTB10, ZFAND6, ZNF207, ZNF286A, ZNF462, ZNF576
